Set: 9hr puromycin aminonucleoside
Species: Rattus norvegicus
Database: Enrichr library TG GATES 2020
Set type: genes differentially expressed in rat or human cells and tissues after a compound
Resource: https://toxico.nibiohn.go.jp/english/

Genes (358):
Aacs, Abca1, Abca8, Abcb1a, Abcc2, Abcd3, Abcg5, Abcg8, Abhd2, Abi3bp, Acaca, Acly, Acot2, Acot3, Acot4, Acsl1, Acsl4, Acsm3, Acy3, Adgrl2, Agrn, Aig1, Ak4, Alcam, Alg10,
Amigo2, Ampd2, Ank3, Ankh, Anxa7, Ap3s2, Apol7a, Aqp11, Arhgap21, Arhgap42, Arhgap6, Arid1b, Arl6, Ash1l, Atp11c, Atrn, Baz1a, Bckdhb, Bex3, Bltp1, Bmp5, Bpnt1, Btbd9, Calcrl, Calm1,
Cars1, Casp4, Casp7, Cavin3, Cbx5, Ccdc25, Ccdc77, Ccl9, Ccng1, Cd44, Cdh2, Cdkl5, Cdkn1a, Cers6, Cgnl1, Cgref1, Chd9, Chi3l1, Chmp1b, Cklf, Clec4f, Cmpk2, Cndp1, Cnksr3, Cnpl,
Coro1a, Cped1, Crot, Cst7, Ctf1, Cth, Cxcl9, Dcaf6, Ddit3, Ddit4, Dennd2d, Deptor, Dglucy, Dlgap1, Dmac2l, Dpyd, Dram1, Dyrk2, Efna5, Egr1, Lbp, Enpp1, Enpp2, Epb41, Eppk1,
Eri2, Ermp1, Errfi1, Etl4, Fabp2, Faf1, Fchsd2, Fcnb, Fgfr2, Fndc3b, Foxh1, Foxn3, G0s2, Gadd45b, Gbgt1, Gbp2, Gbp7, Gclc, Ggt5, Ghrl, Glyat, Gnb5, Gne, Gphn, Gucy1b2,
H1f10, H2AW, Hacl1, Hebp2, Herc6, Hhipl1, Hmgn3, Hsd17b2, Hsdl2, Hspa4l, Hycc2, Iars1, Ifi27l2a, Ifi44l, Ifitm3, Ifrd1, Ift122, Ift81, Igf2bp3, Igfbp3, Il18bp, Il1r1, Il1rn, Iqgap2, Irak3,
Irf2, Isg15, Itgb3, Jak3, Jarid2, Josd2, Kif16b, Klf12, Klhdc1, Klhl23, Krt87, Kynu, Lamc2, Laptm4b, Lcn2, Ldhd, Lgals9, Lgsn, Lin7a, LOC100912449, LOC102550824, LOC102553824, LOC102557498, Lonp2, Lrba,
Lrp11, Lrp6, Lrpprc, Ltbp1, Luc7l2, Lyst, Lyz2, Magi3, Man1a2, Mau2, Mbnl2, Mboat1, Mdfic, Me1, Mllt3, Mpeg1, Mrc1, Mrpl49, Msi2, Mtmr4, Mtss1, Mvp, Mx2, Myl4, Myo7b,
Nampt, Nav2, Negr1, Nfia, Nfib, Nfkbiz, Nfyb, Nmi, Nr1h4, Nr3c2, Nrep, Nt5e, Ntng1, Onecut2, Orm1, Osbpl11, Osbpl3, Pak1ip1, Palmd, Pals2, Papss1, Papss2, Pard3, Pde3b, Pet100,
Pgap6, Phlda3, Pias3, Pik3c2g, Pklr, Pkp4, Pla1a, Plcb1, Plin2, Plpp3, Plxna2, Pm20d1, Pnpla3, Ppm1l, Ppp3ca, Prkg1, Prr5, Psd3, Psmb10, Psmb8, Psmb9, PSME2B, Pter, Ptgfrn, Ptprd,
Ptprk, Ptprm, Qsox1, Rab22a, Rab27a, Rbl1, Rbms3, Rbpms, Rcan2, Reln, Repin1, Rhbdf1, Rnf144b, Rsrp1, RT1-M3-1, Rtl6, Rtn4ip1, S100a10, S100a4, S100a6, S100a8, S100a9, Saal1, Sdc2, Sema4a,
Setd5, Sgcb, Shank2, Shb, Siglecf, Slc13a4, Slc1a2, Slc22a23, Slc25a10, Slc25a13, Slc2a6, Slc41a3, Slc43a1, Slc44a1, Slc66a3, Slc6a8, Slc9a9, Slco1a4, Slco1b2, Slco2a1, Smarca2, Smpd3, Smpdl3b, Smtnl2, Snx10,
Sod2, Sorbs1, Sorbs2, Sox6, Spink1, Spring1, Srgn, Sri, St6galnac4, Stab2, Stac3, Stag2, Stap2, Stard13, Stat1, Syncrip, Tank, Tap2, Tapbp, Tasor2, Tbc1d31, Tbl1x, Tcf12, Tcf7l2, Tead1,
Tfpi, Tgm2, Thrb, Thrsp, Timp1, Tmbim7, Tmem250, Tmem41a, Tpr, Trak2, Trim25, Trim47, Trio, Tsku, Tstd3, Tyms, Uba7, Ube2g1, Ube2h, Usp9x, Veph1, Vopp1, Vps13b, Vps36, Wfdc21,
Wnk1, Wwc1, Xrn2, Zbtb11, Zbtb20, Zeb2, ZFP750, Zftraf1
